Organism: Homo sapiens
Source: Harmonizome dataset Carcinogenome Chemical Perturbation Carcinogenicity Signatures
Set type: small molecule perturbation
Association: gene-small molecule perturbation associations by differential expression of gene following small molecule perturbation
Measurement: gene expression by L1000 assay

Increased expression (36):
- GPATCH8 (G-patch domain containing 8)
- NOTCH1 (notch receptor 1)
- BZW2 (basic leucine zipper and W2 domains 2)
- ABCC5 (ATP binding cassette subfamily C member 5)
- STIMATE (STIM activating enhancer)
- PPARG (peroxisome proliferator activated receptor gamma)
- KCNK1 (potassium two pore domain channel subfamily K member 1)
- NUDT9 (nudix hydrolase 9)
- CXCL2 (C-X-C motif chemokine ligand 2)
- CCL2 (C-C motif chemokine ligand 2)
- ABHD6 (abhydrolase domain containing 6, acylglycerol lipase)
- TLR4 (toll like receptor 4)
- TREM1 (triggering receptor expressed on myeloid cells 1)
- GARRE1 (granule associated Rac and RHOG effector 1)
- SKIC2 (SKI2 subunit of superkiller complex)
- LYN (LYN proto-oncogene, Src family tyrosine kinase)
- PARP2 (poly(ADP-ribose) polymerase 2)
- PIH1D1 (PIH1 domain containing 1)
- PHKA1 (phosphorylase kinase regulatory subunit alpha 1)
- KLHL9 (kelch like family member 9)
- POLR3F (RNA polymerase III subunit F)
- TMEM39A (transmembrane protein 39A)
- CCNF (cyclin F)
- MAPKAPK5 (MAPK activated protein kinase 5)
- SLC66A2 (solute carrier family 66 member 2)
- SEPHS1 (selenophosphate synthetase 1)
- DYRK3 (dual specificity tyrosine phosphorylation regulated kinase 3)
- SYNGAP1 (synaptic Ras GTPase activating protein 1)
- POP7 (POP7 ribonuclease P/MRP subunit)
- GATA2 (GATA binding protein 2)
- RHCG (Rh family C glycoprotein)
- FASTKD5 (FASTK mitochondrial RNA regulator 5)
- NOSIP (nitric oxide synthase interacting protein)
- EDEM1 (ER degradation enhancing alpha-mannosidase like protein 1)
- S100A8 (S100 calcium binding protein A8)
- XPO4 (exportin 4)

Decreased expression (30):
- CCNB2 (cyclin B2)
- CCNB1 (cyclin B1)
- MAP7 (microtubule associated protein 7)
- GDF15 (growth differentiation factor 15)
- IARS2 (isoleucyl-tRNA synthetase 2, mitochondrial)
- CDKN1B (cyclin dependent kinase inhibitor 1B)
- TRIB3 (tribbles pseudokinase 3)
- KDM3A (lysine demethylase 3A)
- CCDC86 (coiled-coil domain containing 86)
- ST6GALNAC2 (ST6 N-acetylgalactosaminide alpha-2,6-sialyltransferase 2)
- CHMP4B (charged multivesicular body protein 4B)
- VAT1 (vesicle amine transport 1)
- UGDH (UDP-glucose 6-dehydrogenase)
- GNAS (GNAS complex locus)
- SLC7A5 (solute carrier family 7 member 5)
- PKIG (cAMP-dependent protein kinase inhibitor gamma)
- PEG10 (paternally expressed 10)
- APOE (apolipoprotein E)
- CABYR (calcium binding tyrosine phosphorylation regulated)
- SNCA (synuclein alpha)
- PARP8 (poly(ADP-ribose) polymerase family member 8)
- FOXRED2 (FAD dependent oxidoreductase domain containing 2)
- RNF167 (ring finger protein 167)
- ADAM2 (ADAM metallopeptidase domain 2)
- AP3M2 (adaptor related protein complex 3 subunit mu 2)
- ATP6V1E1 (ATPase H+ transporting V1 subunit E1)
- PSMC5 (proteasome 26S subunit, ATPase 5)
- EFL1 (elongation factor like GTPase 1)
- AMZ2 (archaelysin family metallopeptidase 2)
- DERA (deoxyribose-phosphate aldolase)

Gene list: CRCGN011_HEPG2_24H:N24
coumophos 0.62 um perturbation at 24 h in HEPG2 (Carcinogenome)
